Organism: Homo sapiens
Source: CM4AI KOLF21J CRISPRi Gene Perturbation Atlas, Harmonizome

Up-regulated genes (268):
AADACL3, ABCA12, ABCC11, ACER1, ACOT1, ACP3, ACP4, ACP7, ADAM2, ADAM20, ADAM29, ADCYAP1, ADGRL4, ADRB1, AGBL4, ALOXE3, ARHGAP20, ASGR2, ATOH7, ATP5MGL, ATP9A, B4GALNT1, BAHCC1, BAIAP2, BLNK,
BRDT, BRF1, BRI3, BUB3, C11orf16, C11orf86, C11orf91, C1QL2, C3orf22, C3orf80, C6, C9orf43, CALHM3, CAPN9, CARD9, CARNS1, CATSPERT, CATSPERZ, CCDC150, CCDC17, CCL25, CCR9, CD48, CD5, CD99L2,
CEBPB, CEMIP, CEND1, CFAP299, CFAP52, CIMIP7, CLEC2D, CLEC4D, CNIH3, CNOT11, COLEC10, CPHXL, CRYGN, CSDC2, CST1, CXCL13, DEFB108B, DENND2C, DENND3, DLX4, DNAAF8, DNAJC22, DOC2B, DPEP2, DRC9,
DUSP26, DYNAP, DYNC2I1, ECM1, EIF4E3, ELMOD1, ELOA2, ENPP6, ENTHD1, EPCIP, ESYT2, F11, FAM107A, FAM120AOS, FAM135B, FAM163A, FAS, FBXO40, FGFRL1, FLRT3, FMOD, FSHR, FUT3, GAL, GARIN6,
GATA6, GDF9, GFI1B, GLYATL3, GMNC, GNG13, GNLY, GPBAR1, GPR35, GPR6, GUCY2F, H2BK1, H3C1, HAPLN2, HCN2, HEATR6, HGD, HHATL, HIC1, HIGD1C, HIPK1, HLA-G, HS6ST1, HSDL2, IARS2,
IFI27L2, IFIT2, IL13RA1, INHBB, ISCA1, ITPKA, KCNH3, KCNJ9, KCNK13, KCNK2, KHNYN, KIAA2012, KLHL6, KRT17, KRTAP13-4, KYNU, LBHD1, LCA5, LDB3, LGR5, LRRC3B, LRRC4, MAGEA12, MAP3K19, MAP3K7,
MAPK4, MEDAG, MEIS1, MEP1A, MFAP4, MLN, MMRN2, MOB3B, MORC1, MRAP, MROH2A, MRPS10, MRPS34, MUCL3, MYCBP2, MYH7B, NAA11, NAGA, NDUFB9, NKAIN2, NOTCH4, NPIPA3, NPIPB8, NPIPB9, NTRK1,
OPRL1, OPRM1, OR52E5, OR52P1, OXCT2, PATE1, PAWR, PCDHB9, PCDHGB4, PDK2, PEAR1, PHGR1, PIGZ, PKD2L1, PLIN4, POTEJ, POU3F4, PRH2, PRRT4, PRSS22, PRSS54, PSCA, PTGER3, PTH1R, PTK6,
PTPN7, R3HDML, RAMP1, RASD2, RBM10, RFPL2, RHCG, RHOA, RHOXF2, RNF167, RRP7A, RSPH4A, RSPH6A, RTN4IP1, SAR1B, SASH3, SCN1A, SH2D4B, SIDT1, SLC1A2, SLC22A1, SLC25A47, SLC2A3, SLC2A9, SLC9A3,
SMCO3, SMIM41, SOCS7, SPATA4, SPDYC, SPEF1, SPO11, SPRR2F, SRFBP1, SSTR1, STARD6, TAS2R10, TBX5, TBX6, TEX14, THSD8, TLR9, TMEM132C, TMEM215, TMEM74B, TMIGD3, TNFSF10, TNFSF15, TRADD, TRAF3IP3,
TRIML1, TRPM2, TTC16, TTC24, TTC36, TTC9B, TUBA3D, UGT2B17, VEGFD, WDR64, WFDC6, XCR1, ZAR1L, ZNF324B, ZNF492, ZNF680, ZNF726, ZNF768

Silenced gene: COX7C
